ivermectin caenorhabditis elegans gpl200 gse22660 chdir
Homo sapiens, Enrichr library Drug Perturbations from GEO 2014

Study: GSE22660
Set type: genes differentially expressed after treatment with a drug or compound
Resource: http://www.ncbi.nlm.nih.gov/geo/

Down-regulated or lower (142):
AACS, ACDH-1, ACDH-2, ACDH-9, ACL-1, ACT-5, AQP4, C05C10.3, C05D12.3, C09B8.4, C10G8.8, C15C8.3, C18A11.3, C35A5.3, C44B7.7, C44C1.5, C48B4.1, C55F2.1, CAH-5, CBL-1, CDD-1, CELE_C17C3.1, CELE_C23H5.8, CELE_C55A6.4, CELE_D1054.8,
CELE_DC2.5, CELE_F01D5.3, CELE_F14H3.4, CELE_F17C11.13, CELE_F18E3.11, CELE_F19B2.5, CELE_F21F8.4, CELE_F22E5.1, CELE_F46F2.3, CELE_F54D5.12, CELE_F55G11.2, CELE_F59A1.10, CELE_T05E12.6, CELE_T28F3.4, CELE_Y27F2A.6, CELE_Y39B6A.1, CELE_Y53C10A.5, CELE_ZK228.4, CEPT-1, CLEC-225, CLEC-70, CLN-3.1, CNC-3, CPR-5, CPT-5,
CUTI-1, CXCL13, CYP-33A1, CYTB-5.1, DHS-25, DOD-19, DOD-24, ELO-2, ELO-5, ERV-46, F08A8.2, F09F7.4, F13H8.3, F15E11.12, F15E11.13, F15E11.15, F19H8.2, F21C10.9, F32D8.12, F41C3.11, F41E6.12, F43C1.5, F49H12.5, F55E10.6, F56A4.3,
F58G6.3, F58G6.9, FAH-1, FAT-5, FAT-6, FAT-7, GALE-1, GER-1, GLY-8, GRD-10, GRD-4, GST-10, GST-26, GST-4, HALY-1, HRG-4, HSP-16.11, HSP-16.49, K08A2.1, KIN-15, LON-1, LPR-3, LYS-6, M03B6.1, M04C9.3,
M04C9.4, MSRA-1, MXL-3, NAS-27, NHR-114, NHR-68, NHX-2, PBO-1, PCYT-1, PDCD1, PHO-1, PHO-13, PHO-7, PMP-5, PTPRU, PTPS-1, R06C1.4, R07E5.4, R08E5.3, R193.2, SAMS-1, SPTL-3, T01G5.1, T01H8.2, T09B4.8,
T10G3.3, T13F3.6, T15B7.1, T16G12.1, TBA-4, UGT-12, UGT-48, UGT-60, UGT-63, VHA-2, W06A7.4, Y38C1AB.1, Y38F1A.6, Y45F10C.2, Y48E1B.8, Y94H6A.12, ZK6.11
